Gene set: GSE165647_0_v_4_cry2_mouse
Species: Mus musculus (genes given as human orthologs)
Database: Harmonizome dataset RummaGEO Gene Perturbation Signatures
Description: sample empty vector control low density âx80x93 biological replicate mefs /variation stable overexpression c myc 150 cells/well mouse embryonic fibroblasts vs sample cry2 f428d low density âx80x93 biological replicate mefs /variation stable overexpression c myc 150 cells/well mouse embryonic fibroblasts (RummaGEO, )
Study: GSE165647
Link: https://rummageo.com/term-search?q=GSE165647
Set type: gene perturbation
Association: gene-gene perturbation associations by differential expression of genes across RNA-seq samples from NCBI GEO
Measurement: gene expression by RNA-seq

Increased expression (12):
- GRM3 (glutamate metabotropic receptor 3)
- ABHD8 (abhydrolase domain containing 8)
- SLC6A7 (solute carrier family 6 member 7)
- CDK5R2 (cyclin dependent kinase 5 regulatory subunit 2)
- RBM46 (RNA binding motif protein 46)
- NLRP10 (NLR family pyrin domain containing 10)
- LECT2 (leukocyte cell derived chemotaxin 2)
- ARHGAP36 (Rho GTPase activating protein 36)
- IL17F (interleukin 17F)
- ARHGEF40 (Rho guanine nucleotide exchange factor 40)
- IRAG2 (inositol 1,4,5-triphosphate receptor associated 2)
- ACVR1 (activin A receptor type 1)
